# CPC006 PC3 6H-BRD-K43620258-80.0

Organism: Homo sapiens
Source: Enrichr library LINCS L1000 Chem Pert
Set type: genes differentially expressed after treatment with a drug or compound
Resource: https://clue.io/

Up-regulated or higher (145):
AASS, ACTG1, ADAM11, ADAMTS7, ADCYAP1, ADH5, AHR, AKR1B1, ALDH1L1, AMDHD2, ANXA2P1, AP2S1, APBB2, APEH, APMAP, APOE, AQP1, ARHGAP12, ARHGAP28, ARHGAP33, ARID5B, ARL8B, ARMC1, ASB4, ATF1,
ATP1A1, ATP2B1, ATP5F1D, ATXN10, BAZ2A, BCL10, BCL7C, C11orf71, C1QA, C1QB, CA3, CACNB2, CACNG4, CACNG5, CALU, CALY, CASQ1, CCDC59, CCKBR, CCL25, CCND1, CCND2, CD244, CD44, CDH3,
CEP104, CEP76, CFH, CHMP4A, CPD, CXCR4, DBP, DICER1, DTNA, EI24, ELF5, EMC7, EN1, EPS8L1, ESR1, FAM149B1, FBXL12, FBXO9, FOXC2, GABRB3, GJB3, GM2A, GPR107, GREM2, H2BC4,
HAVCR1, HDGFL3, HINT1, HLA-DRA, HNF4G, HNRNPH3, HOMER2, HSD17B11, HSP90B1, HSPH1, IGF2BP2, IL1R1, INF2, ING1, INKA2, JPT2, KAT8, KBTBD11, KCNF1, KIF18B, LAP3, LOXL3, MEAK7, MELK, MMP1,
MNAT1, NALF1, NAP1L1, NOS3, NOTCH1, NOX4, NPC1, NPEPL1, NPHP4, NPM1, NPM3, NRG1, ODR4, OGFRL1, OR2B2, P4HA2, PAGR1, PAX4, PHGDH, PHKB, PLCE1, PRCP, PSMF1, PTK2B, PTMA,
RAD50, RARB, REEP4, RRAGA, RRP1B, SLC27A3, SMNDC1, STUM, SYTL2, TAF1A, TAF4, TAOK1, TAX1BP1, TCP10L3, TM4SF1, UBE2C, UBQLN2, UNC93B1, ZNF148, ZXDB

Down-regulated or lower (58):
ACSL5, AGGF1, AMBN, AMZ2, APOC4, ARHGAP35, ASGR2, B4GALT7, BAMBI, BMAL1, BMP7, CACNB1, CALR, CASP7, CDK19, CHL1, CHN2, CHST3, CMA1, COG7, COMT, COPB2, DCK, DEGS1, DENR,
DNMT1, DUSP3, EED, ETV5, EVA1B, FBXO21, FGFR2, FH, FHOD3, GAP43, GFI1B, GPR18, GYG2, HLA-DMA, ITCH, KCNJ12, KIF14, LINC01565, MAPKAPK2, PDLIM1, PLEKHJ1, PTPRK, RAB27A, RECK, RSRP1,
SCRN1, SFRP1, SGCB, STAT5B, TIMELESS, TMEM267, TRIM2, ZDHHC6
